Organism: Homo sapiens
Source: Harmonizome dataset LINCS L1000 CMAP Signatures of Differentially Expressed Genes for Small Molecules
Set type: small molecule perturbation
Association: gene-small molecule associations by differential expression of gene following small molecule perturbation
Measurement: gene expression by L1000 assay

Increased expression (46):
- THBD (thrombomodulin)
- MT1X (metallothionein 1X)
- MT2A (metallothionein 2A)
- NPC1 (NPC intracellular cholesterol transporter 1)
- UFM1 (ubiquitin fold modifier 1)
- SELENBP1 (selenium binding protein 1)
- CA12 (carbonic anhydrase 12)
- ACP5 (acid phosphatase 5, tartrate resistant)
- DDIT3 (DNA damage inducible transcript 3)
- MUC5B (mucin 5B, oligomeric mucus/gel-forming)
- KCNJ15 (potassium inwardly rectifying channel subfamily J member 15)
- KRCC1 (lysine rich coiled-coil 1)
- SLC7A11 (solute carrier family 7 member 11)
- ERLIN2 (ER lipid raft associated 2)
- MAGEA6 (MAGE family member A6)
- 1060P11.3
- IGHD (immunoglobulin heavy constant delta)
- SLC19A2 (solute carrier family 19 member 2)
- GCLM (glutamate-cysteine ligase modifier subunit)
- BST2 (bone marrow stromal cell antigen 2)
- DDIT4 (DNA damage inducible transcript 4)
- G0S2 (G0/G1 switch 2)
- EIF1AY (eukaryotic translation initiation factor 1A Y-linked)
- HLA-DQA1 (major histocompatibility complex, class II, DQ alpha 1)
- MAGEA3 (MAGE family member A3)
- GBE1 (1,4-alpha-glucan branching enzyme 1)
- SQSTM1 (sequestosome 1)
- TXNRD1 (thioredoxin reductase 1)
- SERPINE1 (serpin family E member 1)
- SCD (stearoyl-CoA desaturase)
- ABCB6 (ATP binding cassette subfamily B member 6 (LAN blood group))
- MTHFD2 (methylenetetrahydrofolate dehydrogenase (NADP+ dependent) 2, methenyltetrahydrofolate cyclohydrolase)
- HMOX1 (heme oxygenase 1)
- WIPI1 (WD repeat domain, phosphoinositide interacting 1)
- TCIM (transcriptional and immune response regulator)
- ZNF586 (zinc finger protein 586)
- HERPUD1 (homocysteine inducible ER protein with ubiquitin like domain 1)
- SLC38A6 (solute carrier family 38 member 6)
- AMIGO2 (adhesion molecule with Ig like domain 2)
- LTBP2 (latent transforming growth factor beta binding protein 2)
- CAPN3 (calpain 3)
- CLPX (caseinolytic mitochondrial matrix peptidase chaperone subunit X)
- LDLR (low density lipoprotein receptor)
- NQO1 (NAD(P)H quinone dehydrogenase 1)
- EFHD1 (EF-hand domain family member D1)
- IGKV4-1 (immunoglobulin kappa variable 4-1)

Decreased expression (39):
- ACTG2 (actin gamma 2, smooth muscle)
- ADH1B (alcohol dehydrogenase 1B (class I), beta polypeptide)
- APOA1 (apolipoprotein A1)
- APOA2 (apolipoprotein A2)
- APOB (apolipoprotein B)
- BEX3 (brain expressed X-linked 3)
- CCL20 (C-C motif chemokine ligand 20)
- CCND2 (cyclin D2)
- CDC42EP3 (CDC42 effector protein 3)
- CPE (carboxypeptidase E)
- CX3CR1 (C-X3-C motif chemokine receptor 1)
- CXADR (CXADR cell adhesion molecule)
- CYP3A5 (cytochrome P450 family 3 subfamily A member 5)
- DLK1 (delta like non-canonical Notch ligand 1)
- FHL1 (four and a half LIM domains 1)
- FSD1 (fibronectin type III and SPRY domain containing 1)
- GPC3 (glypican 3)
- GRIA2 (glutamate ionotropic receptor AMPA type subunit 2)
- HOXB6 (homeobox B6)
- IGF2BP3 (insulin like growth factor 2 mRNA binding protein 3)
- KCNMA1 (potassium calcium-activated channel subfamily M alpha 1)
- MEIS1 (Meis homeobox 1)
- MTSS1 (MTSS I-BAR domain containing 1)
- NPTX2 (neuronal pentraxin 2)
- PGAM1 (phosphoglycerate mutase 1)
- POSTN (periostin)
- REEP1 (receptor accessory protein 1)
- RNF128 (ring finger protein 128)
- RTN1 (reticulon 1)
- SCG2 (secretogranin II)
- SERINC5 (serine incorporator 5)
- SERPINA1 (serpin family A member 1)
- SERPINA3 (serpin family A member 3)
- TGFBI (transforming growth factor beta induced)
- TLE1 (TLE family member 1, transcriptional corepressor)
- TLR4 (toll like receptor 4)
- TMEM158 (transmembrane protein 158)
- TPM1 (tropomyosin 1)
- VNN1 (vanin 1)

Set: BRD-K91509126_-666_HEPG2_6.0_h_10.0_um
